Organism: Rattus norvegicus
Source: Enrichr library DrugMatrix
Set type: genes differentially expressed in rat or human cells and tissues after a compound
Resource: https://ntp.niehs.nih.gov/drugmatrix/

Up-regulated or higher (333):
Abi1 Acaa2 Acp5 Acta2 Adgre5 Adora3 Agpat2 Agtrap Aif1 Akt1 Alox5 Alox5ap Anxa1 Apobec1 Apoe Arap1 Arhgap27 Arhgdib Arhgef3 Arpc1b Arrb2 Atp1b3 Atp5mf Atp5pb Atp5po
Atp6v1f Bcap31 Bri3 Bsg C17h6orf62-ps1 C1qa C1qb C1qc C3 C5ar1 Ca3 Calm2 Canx Capg Card19 Cbln2 Ccl5 Ccl6 Ccn2 Ccng1 Cd44 Cd48 Cd53 Cd63 Cdc42
Cdc42ep3 Ceacam1 Cela1 Cept1 Cert1 Cfl1 Chst12 Clec4a3 Clic2 Cma1 Cmtm7 Col10a1 Col4a1 Col6a3 Col9a2 Copa Copb2 Cope Cotl1 Cox5a Cox7b Coxfa4l3 Cpa3 Cpd Cpne3
Csrp1 Cstb Ctla2a Ctsc Ctsd Ctsf Ctss Ctsz Cxcl12 Cycs Dapk1 Degs1 Dgat2 Dnajc3 Dnase1l3 Dock8 Dstn Dusp11 Dusp2 Eif4a1 Emc6 Ethe1 Evi2a F5 Fabp4
Fam76a Fbxl5 Fcgr1a Fcgrt Fcna Fermt3 Fgf9 Fgl2 Fhl1 Fmnl1 Fth1 Gdi2 Ghdc Gja1 Glmp Glul Glyr1 Gmfg Gnai3 Gpnmb Grn Gsta2 Gstm1 Gstp1 Gyg1
Hadhb Hapln1 Hck Herpud1 Hmga2 Hmgb2 Hmox1 Hnrnpa1 Hnrnpf Hopx Hp Hsbp1 Hspa5 Ibsp Id1 Ifit3 Ifngr1 Il16 Inpp5b Irf1 Itgb2 Itm2c Ivns1abp Kansl1l Kcna2
Kdelr2 Lage3 Lamp2 Lamtor1 Lamtor4 Lbr Lcn2 Lcp1 Lcp2 Ldha Ldhal1 Lilrb3 Lilrb4 LOC100910973 LOC120101643 LOC366772 LOC498277 LOC685020 Lrg1 Lsp1 Ltb4r Lyz2 Map3k12 Map4k2 Mapre1
Mgmt Mgp Mmp9 Mpc1 Mrfap1 Mrps5 Mxd4 Myh9 Myof Naaa Ndfip1 Ndufb10 Ndufb5 Ndufb8 Nedd4 Nedd8 Ninj1 Nipsnap3a Nkg7 Nme1 Nme2 Npc2 Npm1 Nptxr Npy
Oas1k Ogfrl1 Orai1 Orm1 Ostf1 Oxr1 P2rx1 P4hb Pabir1 Papss1 Pcna Pcolce Pdia4 Pgam1 Pgk1 Pgls Pglyrp1 Pilrb2l2 Pklr Pla1a Plac8 Plbd1 Pnpla2 Pon2 Popdc2
Ppif Ppp1ca Ppp1r18 Ppp2r1b Prdx1 Prg2 Prr13 Psma1 Psma2 Psma4 Psma6 Psmb7 Psmb9 Psme1 Ptafr Ptpn18 Ptpn7 Ptprc Pttg1ip Pycard Rab11b Rab27a Rab5if Rack1 Rai14
Raly Ranbp9 Rasa3 Rgs19 Rheb Rhoa Rhog Rilpl2 Rnasek Rnaset2 Rnf130 Rnf166 Rnf7 Rnpep Rpl10 Rpl10a Rpl12 Rpl6 Rpsa RT1-Da Rtl8a Sash3 Scamp2 Sdcbp Sdf4
Selenof Selenop Selenow Septin2 Septin5 Sh3bgrl3 Shisa5 Slc16a3 Slc25a3 Slc31a2 Slc40a1 Slc48a1 Slpi Smim14 Sod2 Xdh Sort1 Sparc Spcs3 Spp1 Sqor Srgn Srm Ssr2 Stxbp5
Suclg1 Sypl1 Tagln Tagln2 Taldo1 Tarbp2 Tfdp1 Tln1 Tmbim6 Tmed10 Tmed2 Tmem176a Tmem248 Tnc Tnfsf13 Tpm2 Tpm4 Tpsab1 Tram1 Tsc22d1 Tspan8 Txn1 Tyrobp Ugp2 Unc119
Vcam1 Vmp1 Vps25 Vps29 Vps51 Vsir Xtbd1 Ybx1

Down-regulated or lower (267):
Abcb10, Abcb6, Actl6a, Akt2, Alad, Alas2, Amfr, Ankrd13c, Anp32e, Ap2m1, Arf5, Arhgap11a, Arl4a, Arl5c, Asns, Atg101, Atosb, Atp2b1, Atp5mc3, B3GNT1, Baz1b, Bcas2, Blk, Bloc1s2, Bnip3l,
Bola3, Bpgm, Brpf1, Btg2, Ca2, Calm3, Carhsp1, Casp2, Ccna2, Ccni, Cd37, Cdc45, Cdca8, Cdip1, Cdk1, Cdkn2c, Cdr2, Cdv3l1, Cggbp1, Cib1, Cic, Ckap5, Clk3, Cnn2, Cnot10,
Cnot8, Cnp, Cnppd1, Cpeb4, Creg1, Ctbp1, Cxxc5, Ddx54, Dennd4b, Dhrs1, Dhrs11, Dlgap5, Dnajc8, Dnajc9, Dot1l, Dut, Ebf1, Eef1b2, Eef1e1, Eif2s1, Eif3h, Eif5, Emb, Etnk1, Ewsr1,
Fam117a, Fam174a, Fancd2, Fbl, Fbxo7, Fcnb, Fech, Fem1b, Fen1, Fmnl3, Fn3k, Fundc1, Furin, Gapvd1, Gata1, Gclm, Gnb1, Gpbp1, Gpcpd1, Gripap1, Guk1, Gypc, H1f0, H2az2, Haus4,
Hbs1l, Hdac1, Hemgn, Hipk1, Hmbs, Hmgn1, Hmgn3, Hnrnpk, Hnrnpm, Hprt1, Hspa8, Ifrd2, Ikzf5, Immt, Incenp, Ints13, Ints14, Ip6k1, Isca1, Itpa, Jchain, Kat2b, Kcnn4, Kel, Kgd4,
Khk, Kifc1, Kmt5a, Lamtor2, Lig1, Lig4, LOC120102456, LOC685548, Lsm14a, Lsm5, Luc7l2, Lyl1, Macroh2a1, Maf1, Mcm4, Med25, Memo1, Mfn2, Mgst1, Mier1, Minpp1, Mki67, Mkrn1, Mmp14, Mpp1,
Mpst, Mrpl28, Msl2, Mta2, Mthfd2, Mybl2, Nap1l4, Ncapd2, Ncaph2, Ndufa5, Nedd4l, Nlgn2, Nsun2, Nup210, Nxt1, Pan3, Pcbp1, Pck2, Pik3cd, Pkib, Pola2, Ppp1r9b, Prc1, Prdx2, Prelid1,
Prph, Prps1, Psma5, Psmb3, Psmc2, Psmc4, Psmd13, Psmd2, Psme4, Ptp4a3, Puf60, Racgap1, Ran, Rbbp6, Rbbp7, Rbis, Rbm10, Rec114, Reln, Rfc1, RGD1563521, RGD1564906, Rmnd5a, Rnf10, Rnps1,
Rpl29, Rpl32, Rpl39, Rps10, Rps11, Rps15, Rps17, Rps20, Rps3a, Rps6, Rps8, Rrm1, Rsad2, S100a4, S100a9, Selenbp1, Serbp1, Serf2, Sf3b2, Sfpq, Sike1, Sit1, Skap2, Slc30a9, Snrnp27,
Snx3, Sod1, Son, Srsf11, Srsf5, Stmn1, Stradb, Sub1, Supt16h, Syvn1, Tardbp, Tcp1, Tfrc, Tmcc2, Tmem14c, Tmem256, Tmpo, Top1, Tpt1, Trak2, Tuba1b, Tubb4b, Tubb5, Txnip, Uba2,
Ube2b, Ube2r2, Ubl4a, Ubqln4, Ucp2, Urah, Urod, Use1, Usp7, Vdac2, Vim, Wbp2, Xpo7, Ybx3, Ypel3, Ypel4, Zfand6

Gene list: Oxaliplatin-8 mg/kg in Saline-Rat-Bone marrow-3d
